Set: Omeprazole (sodium)_HT-29
Species: Homo sapiens
Database: Harmonizome dataset Tahoe Therapeutics Tahoe 100M Perturbation Atlas
Description: Omeprazole (sodium) perturbation in HT-29 cell line (Tahoe Therapeutics)
Set type: drug perturbation
Association: gene-drug perturbation associations by differential expression of gene following drug perturbation
Measurement: gene expression by RNA-seq

Increased expression (100):
- EXT1 (exostosin glycosyltransferase 1)
- CYP3A5 (cytochrome P450 family 3 subfamily A member 5)
- SERPINA1 (serpin family A member 1)
- SMAD3 (SMAD family member 3)
- LMO7 (LIM domain 7)
- PLOD2 (procollagen-lysine,2-oxoglutarate 5-dioxygenase 2)
- KDM6A (lysine demethylase 6A)
- ESYT2 (extended synaptotagmin 2)
- PELI1 (pellino E3 ubiquitin protein ligase 1)
- VEGFA (vascular endothelial growth factor A)
- FBXO32 (F-box protein 32)
- PITPNC1 (phosphatidylinositol transfer protein cytoplasmic 1)
- ANKRD11 (ankyrin repeat domain 11)
- FOXO3 (forkhead box O3)
- PPP1R15A (protein phosphatase 1 regulatory subunit 15A)
- RPS2 (ribosomal protein S2)
- RIGI (RNA sensor RIG-I)
- HIVEP2 (HIVEP zinc finger 2)
- ABTB2 (ankyrin repeat and BTB domain containing 2)
- FHIP1A (FHF complex subunit HOOK interacting protein 1A)
- ZSWIM6 (zinc finger SWIM-type containing 6)
- FAM13A (family with sequence similarity 13 member A)
- HSPA8 (heat shock protein family A (Hsp70) member 8)
- FOSB (FosB proto-oncogene, AP-1 transcription factor subunit)
- GOLGA4 (golgin A4)
- LGR4 (leucine rich repeat containing G protein-coupled receptor 4)
- ASAP1 (ArfGAP with SH3 domain, ankyrin repeat and PH domain 1)
- TNS1 (tensin 1)
- NUFIP2 (nuclear FMR1 interacting protein 2)
- ERO1A (endoplasmic reticulum oxidoreductase 1 alpha)
- GAREM1 (GRB2 associated regulator of MAPK1 subtype 1)
- FNDC3B (fibronectin type III domain containing 3B)
- KRT20 (keratin 20)
- ADARB1 (adenosine deaminase RNA specific B1)
- EEPD1 (endonuclease/exonuclease/phosphatase family domain containing 1)
- KMT2C (lysine methyltransferase 2C)
- IGF2BP2 (insulin like growth factor 2 mRNA binding protein 2)
- SLMAP (sarcolemma associated protein)
- HSP90AA1 (heat shock protein 90 alpha family class A member 1)
- TNFRSF21 (TNF receptor superfamily member 21)
- KDM3A (lysine demethylase 3A)
- PPARD (peroxisome proliferator activated receptor delta)
- CNNM2 (cyclin and CBS domain divalent metal cation transport mediator 2)
- ZHX2 (zinc fingers and homeoboxes 2)
- ARGLU1 (arginine and glutamate rich 1)
- TSC22D2 (TSC22 domain family member 2)
- GBE1 (1,4-alpha-glucan branching enzyme 1)
- TRA2A (transformer 2 alpha homolog)
- KTN1 (kinectin 1)
- RICTOR (RPTOR independent companion of MTOR complex 2)
- IFIH1 (interferon induced with helicase C domain 1)
- ARIH1 (ariadne RBR E3 ubiquitin protein ligase 1)
- NEBL (nebulette)
- ERN1 (endoplasmic reticulum to nucleus signaling 1)
- AFF1 (ALF transcription elongation factor 1)
- NCOR2 (nuclear receptor corepressor 2)
- HNRNPU (heterogeneous nuclear ribonucleoprotein U)
- KDM5B (lysine demethylase 5B)
- ATAD2 (ATPase family AAA domain containing 2)
- MUC5AC (mucin 5AC, oligomeric mucus/gel-forming)
- EZH2 (enhancer of zeste 2 polycomb repressive complex 2 subunit)
- OGA (O-GlcNAcase)
- PDE10A (phosphodiesterase 10A)
- IFIT2 (interferon induced protein with tetratricopeptide repeats 2)
- UBA2 (ubiquitin like modifier activating enzyme 2)
- FAM168A (family with sequence similarity 168 member A)
- SYNE2 (spectrin repeat containing nuclear envelope protein 2)
- CARS1 (cysteinyl-tRNA synthetase 1)
- ANXA5 (annexin A5)
- NFE2L1 (NFE2 like bZIP transcription factor 1)
- RASEF (RAS and EF-hand domain containing)
- TMEM51 (transmembrane protein 51)
- ZNF292 (zinc finger protein 292)
- PPFIBP1 (PPFIB scaffold protein 1)
- TAF15 (TATA-box binding protein associated factor 15)
- KCMF1 (potassium channel modulatory factor 1)
- MARCHF6 (membrane associated ring-CH-type finger 6)
- FBXL20 (F-box and leucine rich repeat protein 20)
- NPTN (neuroplastin)
- RAD23B (RAD23 nucleotide excision repair protein B)
- CRY1 (cryptochrome circadian regulator 1)
- NCEH1 (neutral cholesterol ester hydrolase 1)
- FOXJ3 (forkhead box J3)
- NEDD9 (neural precursor cell expressed, developmentally down-regulated 9)
- SEC61G (SEC61 translocon subunit gamma)
- WNK1 (WNK lysine deficient protein kinase 1)
- RNF149 (ring finger protein 149)
- RPS6KA3 (ribosomal protein S6 kinase A3)
- MATR3 (matrin 3)
- TMEM45B (transmembrane protein 45B)
- ADM (adrenomedullin)
- ARHGAP32 (Rho GTPase activating protein 32)
- FBXO11 (F-box protein 11)
- HERC3 (HECT and RLD domain containing E3 ubiquitin protein ligase 3)
- SSBP2 (single stranded DNA binding protein 2)
- EEF1A1 (eukaryotic translation elongation factor 1 alpha 1)
- RPL3 (ribosomal protein L3)
- EPHA2 (EPH receptor A2)
- EPAS1 (endothelial PAS domain protein 1)
- ARRDC3 (arrestin domain containing 3)

Decreased expression (100):
FTL, PABPC1, TXNRD1, ANXA2, GCLC, CD55, PTMA, PATJ, HSP90B1, GAPDH, LDHA, PDE4D, TPT1, WASF2, PTPRK, DST, CANX, AHNAK, TMSB10, EIF4G3, MBNL1, ZBTB20, GPRC5A, LYZ, S100A6,
KLF3, CCSER1, LOC112694756, TRAPPC9, CTNNA1, CD2AP, GMDS, KRT8, CCNI, DGKH, LOC102724023, CSDE1, KRT18, NSMCE2, TMEM123, NF1, SQSTM1, MAML3, ACTN4, HDLBP, ENO1, GFPT1, FOS, PTPRF, NECTIN2,
THOC2, ABCC3, HSPD1, SLC45A4, DIAPH2, TJP1, TKT, EXOC4, GCC2, PERP, JUN, PRRC2C, ID1, RPL27A, ARL6IP1, ACACA, EIF1, KLF12, EIF4G2, TRAM1, YWHAB, PGK1, ITPKC, GCNT3, PARP4,
RPL23, LGALS4, BPTF, AKAP9, SCD, ITGA6, NAMPT, RPL19, EGR1, MYL12B, C6orf132, HSPA5, N4BP2L2, SLC38A2, NAALADL2, ATXN1, SLC7A1, PTK2, PLAUR, CHD9, LRRFIP1, HSP90AB1, NUCKS1, NCOR1, PDIA3
